CPC017 NPC 24H-l-733,060 hydrochloride-10.0
Homo sapiens, Enrichr library LINCS L1000 Chem Pert

Set type: genes differentially expressed after treatment with a drug or compound
Resource: https://clue.io/

Up-regulated or higher (20):
- CHIC2 (cysteine rich hydrophobic domain 2)
- KCNK15 (potassium two pore domain channel subfamily K member 15)
- HAVCR1 (hepatitis A virus cellular receptor 1)
- TCTA (T cell leukemia translocation altered)
- MTMR4 (myotubularin related protein 4)
- BBS9 (Bardet-Biedl syndrome 9)
- RPAIN (RPA interacting protein)
- GPR85 (G protein-coupled receptor 85)
- IL16 (interleukin 16)
- FOXM1 (forkhead box M1)
- BBS4 (Bardet-Biedl syndrome 4)
- CLCNKB (chloride voltage-gated channel Kb)
- DTL (denticleless E3 ubiquitin protein ligase adapter)
- CAPZA2 (capping actin protein of muscle Z-line subunit alpha 2)
- SIGLEC8 (sialic acid binding Ig like lectin 8)
- PLCE1 (phospholipase C epsilon 1)
- ZNF329 (zinc finger protein 329)
- DTNA (dystrobrevin alpha)
- TAPBPL (TAP binding protein like)
- TBX10 (T-box transcription factor 10)

Down-regulated or lower (49):
ALDH7A1 ANGPT2 APOC4 ASGR2 AVEN CADM4 CAPN10 CCDC40 CD55 CD7 CHD8 CLXN CORO1A CROCC CSTF1 CYP2A6 DDX19A DEPDC5 DHRS7 DLEC1 DLGAP1 EED ELK1 EPS8 IKBKE
ITGB3 KHDC4 LAMA3 MTCL1 NPBWR2 NR2F6 PGRMC1 PMM2 PMP22 PMPCA PNLIPRP2 PRKACA RARB REX1BD SMNDC1 ST3GAL6 TCERG1 ZNF783 ZNF79 ZNHIT2 ZNHIT3 ZNHIT6 ZSCAN12 ZYX
